Set: A549 MC1568 100NM 24H
Species: Homo sapiens
Database: Enrichr library Sciplex Drug Perturbation Signatures 2025
Set type: genes differentially expressed after treatment with a drug or compound
Resource: https://jaspar.elixir.no/

Up-regulated or higher (499):
SPSB1, ZBTB4, PLSCR1, TM9SF2, NCAPD2, CAVIN1, MBD5, PLP2, KRT81, GAREM1, CSTF3, MARCHF6, ETF1, RHOQ, TAX1BP1, PYGB, EPHA2, CEMIP2, SLC35F5, USP28, METTL15, CUX1, GOLIM4, MRPS25, KTN1,
DHCR7, DKK1, MACROD1, BCL7A, PPP6R1, GABRB3, SON, SLC7A11, GPRIN3, UTP20, COBL, DCAF10, MRPS34, CREM, LMBR1, ZNF281, MTFMT, SREBF2, SRPRA, CNOT9, GMCL1, WNK1, AP1S3, PHF20, MYH9,
EGLN1, NUP98, PARD6B, S100A10, SCD, COX8A, AVEN, TANGO6, POLR2L, NAA50, YIF1A, SOAT2, KIF15, STAM2, AP2A1, EIF5B, TNPO1, ERCC3, CPNE4, SAMD8, IDE, CCND1, TSPAN14, SH3KBP1, RPH3AL,
ABCC2, PKM, HIF1A, EREG, INTS8, STK38, ZNF618, CYP24A1, SLC35B4, TGIF1, CEP89, DNAJC1, PTGS2, SELENOI, SEPTIN9, PHIP, PSMD8, FOXK1, CTNNA1, AKR1C2, MEGF8, LOC112694756, KIF21A, ATP2C1, SLC25A17,
NR4A1, TUBA1B, UBE2E2, INVS, GRIN2B, EIF6, KIAA0319L, CCNI, RECQL5, ABHD18, RBL1, ZNF280C, TRIM13, KRT8, SYMPK, GAPDH, ANXA2, RESF1, GRINA, MAPKAPK5, ALDH3A1, HMOX1, RHBDD3, EIF4B, DHFR,
PRKRIP1, DNA2, SETD2, DDRGK1, IGF1R, PTMS, SLC43A2, EEF1D, XPR1, PCNX4, ZNF367, ZFP14, TAF7, ATXN7L1, DCC, FTO, SLC25A16, OPA3, NRG4, H6PD, KPNA3, MFSD6, DNM2, NCOA3, RSPO3,
SH3D19, ATP13A3, CBX5, GGNBP2, CUEDC1, SF3A2, KDELR2, PITPNM2, UBASH3B, PIGU, CLCN5, SLC7A7, DAG1, STK24, R3HDM1, VEZT, UQCRFS1, CDK5RAP2, SOCS6, NONO, NBDY, SMARCD3, GATAD2A, TBX18, KANK1,
AVL9, LAMP1, MCFD2, CELSR2, BAZ2A, LASP1, RTN3, MUSK, GTF2F1, ARSD, TBCE, PRPF40A, SLC35F2, ADAM17, PCYOX1, TRIO, KRT7, NQO1, UGDH, ASPH, TMSB10, GNB1, PRR11, TPM3, HIPK3,
NEDD9, PLEKHA6, NRP2, GSTK1, ZNF780B, MKKS, ADAM9, ATAD2, TNPO3, GGPS1, WDFY2, SETD3, PIGL, FBXW7, NUSAP1, GFOD2, CLIP2, DAZAP2, RPL12, MAP7, CCDC125, GEMIN5, ST7L, PHLPP1, CHFR,
RREB1, ABI1, SEC16A, CHD1, REEP3, SYTL2, AHCYL1, ZNF217, EFTUD2, ARHGAP12, TM4SF20, TRPC4AP, ANKRD44, PSPH, ACTR2, NRG1, UHMK1, RBM25, AFF4, ZDHHC6, MTMR4, ZKSCAN1, RPL27, CSGALNACT1, RPS16,
TUBB6, CLTC, KIAA1671, AFDN, ACO2, ARID1A, CAMSAP2, BUD23, UBE2J2, NSD1, RERE, HACD3, ABCG2, RNF121, CBR1, AKR1B10, CACNA2D1, NRCAM, NSRP1, TMEM120B, AREG, SLC39A6, ANXA1, OTUB1, IRS2,
ELF3, TIAM2, PTDSS2, IBTK, POLA1, FXYD2, NEB, MUC13, FOXJ3, ZEB1, RBBP8, AHNAK2, MRI1, RUVBL1, PATJ, ATL3, TIMM50, CADM1, TNRC18, KIF18B, FANCA, VOPP1, KDELR1, ALDH1A1, ZNF644,
ARL15, AP2S1, RFWD3, NAPEPLD, MBD4, GRAMD1A, WDR35, SNRPB, PLPP1, RPL23, PITPNA, DPY30, RAB3GAP1, PMEPA1, MGAT5, CSDE1, PARPBP, RBFOX3, HBS1L, PRRC2C, NMT1, CSNK1G3, TXLNG, CHD4, ATXN1,
MLEC, ABCC4, SGMS1, IGFBP4, ZP3, ANO6, BSG, ARHGAP21, MIA3, MAN1B1, STRBP, UBE2R2, MORC2, GPX2, CRADD, EBPL, ACOD1, TBC1D5, ST3GAL3, BRCA1, EMSY, IREB2, SHKBP1, NPHP3, MYL6,
PGM2L1, SH3BP5, APRT, SYNM, EIF5AL1, AHCTF1, YME1L1, RANBP10, COL5A2, PHACTR2, ANXA8L1, CYBA, HDHD3, PLD3, CCT7, FANCC, DOCK10, AGR2, DNMBP, STXBP5, GDE1, DOCK1, SLC15A4, ABCC1, WWC3,
COQ8B, TMSB4X, NIPSNAP1, HARS1, SPIDR, SULF2, UVRAG, USP45, YWHAB, RPLP1, LARS1, CNKSR3, FIS1, POTEF, TIMD4, PTPN18, GCC2, JUP, ZNF121, PPP2R5E, CHID1, CCT2, POU2F1, SNX6, CHD7,
PTPRJ, TAF3, ANXA4, PUM3, BRI3BP, DOCK4, ANKS1B, RBFOX2, LYST, ARPC2, ZMYND8, SYT1, PAQR5, COX7A2, ZNF326, AHI1, PPP6R3, GCNT2, RPL3, LPIN1, SMC6, S100A4, DST, RBM20, FANCL,
EZH2, SEC62, POLR1A, EPHA7, KCNK5, ASAP1, ACTN4, FBXO17, CYFIP1, PSMA2, FLNA, SQLE, PERP, CENPF, BTRC, IGF2BP3, AKR1C1, PKN2, PPIG, EIF3I, ZBTB7A, SUMF2, TDRD3, MYADM, ATP2A2,
PDE4D, ESYT2, RALY, TNS3, KLHDC4, BTBD2, UBC, MIB1, CELF1, TGOLN2, MGST1, TANC2, RNF167, GNAQ, DTNB, WDR70, G2E3, PEAK1, MMS22L, SMAD3, SCARB1, CTSB, MTA1, DMTF1, CHUK,
NCOR1, ROBO1, CEMIP, RBM47, VPS72, CLASP1, SLC9A2, AKR1B1, PSMD11, SHARPIN, GRAMD1B, PRKD1, HMCES, MZT2B, AIG1, MPHOSPH6, CNOT10, ABTB3, ATOX1, VCP, SACS, SUPT16H, TUSC3, JARID2

Down-regulated or lower (500):
SCFD1 SPTBN1 KDM3B SPTLC2 HSPD1 ITGA3 TASOR2 RALGAPA2 PAPPA PPP1R13B GOLGB1 DENND5A MTPN SLC2A13 MSI2 MTCL1 FGF13 EPB41L1 GEN1 GLG1 MUC5AC SRSF4 RASSF3 FN1 PTPRA
COP1 SMOC1 TACC2 AKAP12 FNBP1 MED13 DBF4 RPS8 RPL8 CNTNAP3B NVL SRGAP1 CSTPP1 VPS13B STAU1 PFKP ABCA1 EIF2AK2 SLTM HERC1 EIF3H RPTOR P3H2 ZFYVE9 MAP1B
GPCPD1 ARF1 PDIA4 LRP1B DENND4C WAC RAP1B NSMCE2 TFPI2 HIP1 PNKP FILIP1 PKIG EPS8 CARNMT1 RPS6 DLGAP4 CDC73 NFATC2IP BASP1 ZMAT4 CEP95 GALNT15 KLF5 MYO1E
FAM222B GOLGA3 HDGFL3 RRBP1 SETD5 TUBGCP5 AP1G1 SLC12A2 NT5C2 FBXL2 CD55 CNNM4 TULP4 RIC8B CD9 PCCA APTX CAMK1D SQSTM1 ZNF280D FHIT PROC HACD2 TTC17 KLHDC10
ACTN1 CLASP2 TFDP2 ARHGAP5 VWA8 MACROH2A1 MTUS1 CDC42BPA FTL KATNIP SPPL2A DROSHA MEGF9 IMMP2L SEPTIN6 KRT18 UBE2D2 YIPF4 QSOX2 HSPA5 MORF4L1 MUC5B PSMD5 RNF149 CCNC
RABGAP1 IPO7 NTN4 TBC1D8 PDE3A AKAP9 HEATR1 PILRB RNF216 SKIC3 GALNT11 PBX1 UBE4B CD46 HSPA4L IER3 LIMD1 MGST3 CP RABGAP1L SLC22A3 APLP2 PER2 SASH1 ARHGEF28
TMEM65 GBE1 TFPI AKT3 ITFG2 GOLM2 UGGT1 IP6K2 AFTPH FGD6 ATRN CRK EXOC6 MKLN1 DIAPH1 PDE10A RPL38 PAXIP1 RBM41 GTF2IRD1 HECW1 TNNT1 TPCN1 DCP1A CYSTM1
PDE8A VIRMA TRPM7 GMDS RNF145 SFXN1 EHBP1 LPGAT1 VPS54 GART FRMD3 PPIB MAVS ARB2A FAM168A EIF3A ANXA13 PBX3 OGDH RASSF9 RPL18 SOS1 SLFN5 FNDC3A MYO19
GSK3B RORA KLHL22 PRRC2B CTBP2 MED13L PCDH9 LONP2 UTRN ABCC3 HNRNPA2B1 AK1 ATP2B1 ACBD6 AGAP1 EYA4 LLGL2 OSGIN2 ABHD2 CATSPERB ARHGAP24 VPS53 XPNPEP3 TFG PI4KA
USP34 ARHGAP26 EPC1 DENND5B XRCC5 RPS6KA3 LRRFIP2 ANTXR1 UBE2K SEPTIN7 ANP32A HSPA9 AATF KIF13B RPS19 FOSL1 CERS6 EEIG1 PDZD8 MYO10 SPAG9 PDLIM5 PRTG HECTD4 KMT2E
ALDH2 NR5A2 SLC23A1 PLOD2 SMG7 ZFX AHCYL2 FBXW4 ARFGAP3 DENND4A TMPRSS4 LMAN1 KLHL5 FBXL20 ZNF331 SBF2 MYBBP1A LDLR RNF38 MAP4 COL4A4 PDCD6IP ATE1 HNRNPF ASH1L
BCLAF1 NPLOC4 SECISBP2L XBP1 PRKCSH SAMD4B SLC33A1 SPATS2 NF1 SLC1A5 SLC30A7 BICC1 RBM6 RPLP2 VGLL4 PIAS1 ELL2 C1GALT1 ITSN1 PAFAH1B1 STT3B FMNL2 LGR4 PTK2 PSME4
BOD1L1 RALGAPA1 SHANK2 FKBP14 DNAAF9 TOP3A GPHN CDC42BPB SMAD2 PTGR1 AOPEP PHGDH PPARA FOXP1 CAMK2D SUPT5H ANKRD11 FAF1 MYO18A RPS17 USP36 ERC2 ARPP19 APBB2 EIF1
MAP3K2 CAMKMT TMOD3 NFIA MAP3K14 STX5 ZBTB20 BMPR1B NIPSNAP2 HNRNPL MTHFD1L ASXL2 APP NR3C1 IQGAP1 TCP11L1 MRPL13 WDR7 CDC27 SFTPA2 AKR1C3 SEC23A SFPQ CRIM1 RBM39
RBM26 EXT1 SLC39A14 RAB1A OSBPL10 GAB2 CCDC47 BABAM2 NR1D2 USP3 GOLGA4 HSP90B1 BLTP2 ECH1 LUC7L SPNS1 DHDDS MTREX SH3PXD2B RNF19A ANKH NAA25 NUMB RPLP0 PROCR
FGA KMT2C VPS13C STRN3 HERC2 PTPRM BMERB1 TP53 GPRC5A BCAS1 SMG6 EEF2K ADAMTS10 ZNF292 MDM2 CNKSR2 RBM5 ITCH SENP5 NAA38 CAAP1 PLEKHA5 ATM RAB31 NCOA6
NCOA2 CYP20A1 G3BP1 RNF213 FBXL17 RPS27A MCU YWHAZ MON2 CNOT4 CA12 ETNK1 PDXK RPS29 PPFIA1 MYO1D RARRES1 CDK19 TOR1AIP2 KANSL1 SEMA3A ADAR TMEM131 CDK12 PGK1
NPAS2 TLE5 DFFA RNF168 LARGE1 THSD7A CDR2 MAP4K4 YWHAQ TNFSF15 RPL14 RTN4 TTLL10 FGG SEC61A1 RNF10 VCAN SLC30A5 LAMB1 RAD9A ANKRD30A ARFGEF2 CPT1A THSD4 SLC38A1
DOCK5 RHPN2 PMM2 THRAP3 LIPH YWHAG AGO2 PA2G4 LRBA ATOSA GATAD2B ADGRA3 JMJD1C NCOA1 GCN1 RPL7A ATP11B CALU RBM15 LBR NBEA LTBP1 PRKCA TCF12 TOM1L1
BIRC6 SMURF2 CANX HNRNPC PLCB4 SERF2 MDN1 THRB MLPH PIK3CB SYNGAP1 CDK13 PTBP3 KLF3 ACVR1 RPL13A PPP2CB PUM2 PCNX2 FNDC3B B4GALT5 ZNF766 NOL10 EYA3 ADCY9
